GSE161827 2 V 3 ERTUGLIFLOZIN MOUSE
Mus musculus, Enrichr library RummaGEO DrugPerturbations 2025

Study: GSE161827
Set type: genes differentially expressed after treatment with a drug or compound
Resource: https://rummageo.com/

Up-regulated or higher (196):
Rab11b, Mettl9, Gnas, Npc1, Slc4a4, Hsd17b4, Arl14epl, Sppl2a, Syap1, Lpcat3, Zbtb7b, Agpat3, Oaz2, Chpt1, Bcar1, Chkb, Arhgef10l, Wdr13, Adamts5, Dpp9, Pex19, Dapk1, Map3k10, Atp13a3, Stom,
Crat, Cd36, Apmap, Ak4, Plec, Oplah, Eci2, Pex11a, Impa2, Atp11b, Cdk16, Nup58, Lamc1, Aplp2, Nkain1, Clec16a, Scn4b, Acat1, Sh3glb2, Psap, Ephx2, Cpt1b, Slc25a34, Mlycd, St6gal1,
Acsl1, Naaladl2, Pxmp4, Mdga2, Fgf16, Nfix, Ednrb, Gnl1, Ptgr3, Mip, Fgf9, Nek7, Plin2, Dag1, Ilrun, Erg, Wipi1, Mgat4b, Kat2b, Hadh, Dbi, Acadl, Prickle1, 4833439L19Rik, Dysf,
Fbxo21, Slc25a42, Dcaf7, Flot2, Hsdl2, Extl1, Dhx32, Slc25a20, St6galnac6, Lpar4, Mapre1, Grk5, ZNF646, Angptl4, Fam53b, Rftn1, Hif1a, Arel1, Nfic, Plbd2, Mtus1, Cxcl12, Ppcs, Dcaf8, Sync,
Mef2d, Cidea, Tulp4, Plekhh2, Saraf, Mthfd2, Ptp4a3, Crip2, Mindy2, Camk1, Scn4a, Fgf1, Wwc2, Phactr3, Abcd3, Atp9a, Aqp4, KIAA0040, Reep3, Arhgef12, Klhl41, Ptp4a1, Ppp2r2a, Eml1, Cep170,
Decr1, Kazn, Iba57, Marchf2, Olfm2, Rnf123, Pank3, Gpam, Me1, Egln3, Ech1, Tbc1d20, Cpt1a, Plin5, Vwa8, Pex14, Paqr9, Pdk4, Trp53inp2, Man1c1, Akr1b1, Hmgcs2, Tshz1, Igsf1, Gna12,
Fam171a1, Smim5, Txnrd3, Npr2, Pdcd6ip, Kpna6, Hadha, Acadm, Acads, Cpt2, Fam43a, Eif4e3, Setd7, Nin, Extl3, Sox12, Lrrc39, Acsf2, Slc38a10, P2ry2, Lix1l, Acaa2, Slc30a9, Pdk1, Papln,
Trim72, H6pd, Nfe2l1, Retsat, Usp9x, Chrna2, Fabp3, Etfdh, Btnl9, Kremen1, Hsd17b11, Zbtb33, Hadhb, Mapre3, Tesc, Msrb3, Scn5a, Kdm3b, Acadvl, Myo5b, Mmadhc

Down-regulated or lower (62):
Nlrc5, Ccnd2, Ncbp2as2, Scgb1c1, Celsr3, Brd8, Hbs1l, Fgf18, Rpl8, Hspe1, Ethe1, Edf1, Eno3, Prps1l1, Pgbd1, Myh7b, Ldaf1, Atp6v0c, Wdr33, Ppm1e, Ociad1, Dffb, Hars1, Chd6, Chka,
Ddx17, Snx16, Cebpz, Gabarap, Poglut2, Slc25a38, Plpbp, Slc16a7, Dmap1, Tmem120a, Stn1, Cyb5a, Mpc1l, Pdlim4, Gnl2, Chid1, Plcd3, Prxl2a, Gckr, Polr1g, Oxct1, Gcat, H2ac25, Tmem278, Nxf1,
Zmym6, Trpc5os, Ddt, Ddx1, Hint1, Bckdhb, Ak2, Ctnnal1, Ckm, Cryab, Snap23, Abat
